CDKN2A
Homo sapiens, CM4AI KOLF21J CRISPRi Gene Perturbation Atlas, Harmonizome

Up-regulated genes (195):
VCX3A, ROM1, CNTFR, SLC6A7, FXYD4, DMTN, OR2A1, GOLGA8N, SLC9B1, OLIG3, LILRB3, MT1M, SCN10A, GFPT2, SPIN2B, PLA2G5, TMEM151A, OR14A16, PIWIL3, C1orf141, SCGN, CLEC2A, PRR29, AQP1, OCEL1,
TUBA3D, ST18, KCNK4, SH2D1B, THEMIS, TMUB2, LEKR1, PAFAH1B2, HLA-DQA2, SGPL1, ADAMTSL5, TMEM177, PRPH, KLF9, SH2D1A, DHH, GSTO1, ACER1, OXT, ICA1L, VSNL1, GPR4, C5AR1, MS4A13, MINDY4B,
COL18A1, SLC6A18, KCNE3, VSTM2A, S100Z, RASGRF1, PCDHB7, ERVMER34-1, CIBAR2, RAD9B, GAS1, KISS1, LASP1, HIGD1B, HORMAD1, INTS11, SERPINE1, SCN2B, FGL2, CST9, KLHL35, NDP, MYLK2, OR52A5, RPA4,
ZNF71, MPO, GCGR, MAP1LC3B, CCDC197, NOD2, KMT5C, NR1I3, MGAT4A, TUBA1C, UBXN4, SIAH3, MMP13, SLC25A3, TYROBP, CCDC154, SMIM36, KHDC3L, STX11, H2BC7, ZNF491, REEP6, NTN5, RTL9, TCF12,
ABRA, NRIP1, LRRC74A, NOS1, FRMPD1, FLNA, IRGM, TPPP3, ZNF337, CHRM4, CATSPERH, GPBAR1, TRIM7, FSHR, CAPN1, TLE7, SERPINB7, TRAM1L1, OR1A1, CHRM1, LAMTOR5, PHIP, SCAF11, SLC4A1, SH3BP2,
RCL1, KLK11, RAET1G, TOPORS, CYP3A43, ASIC4, DQX1, RUMY1, SERTM2, MORN5, MPZ, SLC46A2, POSTN, LIX1, CX3CR1, AAK1, REEP3, HBZ, MAGEA3, KLHL7, CCDC170, SLC30A4, DCST1, GPX8, APLNR,
MAN2C1, PLEK2, CLXN, IHO1, BPIFB1, ILDR2, GJA4, ARHGAP15, LTK, ZFP30, PTK2, CLNS1A, FOLR1, SPINK6, CGB7, NOTO, ATP1A4, IL6, ADAD2, VWA3A, GMIP, BLVRA, ANKRD2, CCKAR, CCT6A,
SRMS, LAX1, C1QTNF1, GPR33, SLC22A13, TBX10, SPNS3, ATP13A5, SMIM8, SPG11, VXN, CPHXL2, AICDA, FPR2, NUTM2F, DIPK2B, SMIM43, CAMK2B, SERPINC1, RSL24D1
